Gene set: BB-11-XO81_0.01uM
Species: Homo sapiens
Database: Harmonizome dataset NIBR DRUG-seq U2OS MoA Box Gene Expression Profiles
Description: Dose=0.01uM, 7-Hydroxy-3-(4-Methoxyphenyl)-3,4-Dihydro-2h-1,3-Benzoxazin-2-One, Macrophage Migration Inhibitory Factor (MIF) Inhibitors targeting MIF (Novartis, 11492761)
Link: https://pubchem.ncbi.nlm.nih.gov/compound/11492761
Set type: drug perturbation
Association: gene-drug perturbation associations by differential expression of gene following drug perturbation
Measurement: gene expression by RNA-seq

Decreased expression (1):
- SYNRG (synergin gamma)
